Gene set: CACNA1A
Species: Homo sapiens
Database: Enrichr library LINCS L1000 CRISPR KO Consensus Sigs
Set type: genes differentially expressed after knockdown, knockout, mutation or overexpression of the named gene
Resource: https://maayanlab.cloud/sigcom-lincs/#/Download

Up-regulated or higher (239):
CX3CL1 MSX1 ANXA1 CNBP IRS2 HSP90AA1 BCAT1 SLC75A1 VAT1 HOMER1 NAV2 RBMS1 VCL LMO2 CHAC1 TFPI2 TMEM45A USP6NL EIF4B MSLN CHEK1 SPRED2 SPINK5 UGT2B28 S100A7
TPBG ATP2B4 EMP2 FOSB SEC14L1 HSP90B1 L1CAM BMP2 ZNF160 IGF2BP2 XPO7 SCEL TKT MT1X GLDC PDIA6 COL2A1 INHBE HSPH1 GPC3 AHNAK2 EIF5A MARF1 HERPUD1 RPN2
ZFAND5 NCALD DDX42 DKK1 SERPINB2 GANAB IFI6 NUDT9 XRCC5 CADM1 ADGRL2 PABPC3 DDIT3 OLFML3 PCDH9 OPHN1 HUWE1 GPM6B ATIC SLC2A3 PIK3CD ROBO1 OXA1L FGB RRAS2
MT1HL1 NPIPB3 RBP1 SCG5 CAV1 HOMER2 ANKRD11 CHST11 OSBPL9 PXDN PHIP ZNF721 FAIM MOXD1 COL6A1 MYH10 RET DTX4 FLRT3 MALT1 NSG1 TNFRSF10B ABLIM1 CPS1 CYB5R2
MACF1 GNAS PSAT1 ATF3 HSP90AB1 DEFB1 IER5 MT1H SERPINB4 WNK1 MKNK2 FBXW7 SMARCA1 LPL HSPA6 EIF5B DNAJA1 SCUBE2 KRT1 GAS7 SH3GL2 SMARCC1 FN1 FEZ1 SERINC3
MFAP3L C9 BEX1 CX3CR1 SCGB1A1 NEBL LRIG1 EIF5 ALB HAL DKK4 KRT5 ABCA12 SEMA5A MT1G MPDZ ANXA5 LRP4 FABP5 DDB2 RASSF2 CDH2 ASS1 DNTT DNAJA3
F3 CSRP2 STK10 KCNJ16 AQP3 ALDH1A3 MT1E CDKN1A NOLC1 LGALS3BP NMI PRRC2C GREB1 DDIT4 KCNK12 ZNF318 SLPI AKR1C2 PER1 NUP93 PLIN2 PEG10 VDAC2 ATP1B3 HSPD1
SSBP2 PCM1 CRABP1 FGG SH3BP5 PEBP1 SLC35E3 ADGRG6 PPARGC1A NOTCH2NLA HSPA1A DNAJB2 LAMP3 ANXA3 NR4A2 LRRFIP1 NPIPA1 MFSD12 EIF3A SPRR2B STXBP2 ANK2 TUBB6 TUBB2A MYO1B
MAP1LC3B PBX3 DDX21 HMBOX1 CDV3 FGA EIF2S3 PLLP VLDLR OXTR CALCA PFKFB3 FABP7 FLG ATP1A1 EGR1 TNFAIP3 IFI27 GPC4 TOMM20 HELLS MAOB TUBB2B TMEFF1 HSPA5
DSG1 FGL1 ATP1A2 ZNF638 TYRP1 ATF4 FAM222B SYBU RBM34 ASAP1 MT2A LMO3 CRCT1 SNAP25

Down-regulated or lower (247):
ACSL5 ACTN1 ADAM9 ADAMDEC1 ADORA2B AK1 AKAP7 AKR1C3 AKR7A2 ALDH1A1 ALDH3A2 ANKRD10 ANPEP AOC1 AP5M1 APOBEC3B APOBEC3G AREG ASPN BAD BAMBI BTK C1QA C1QB CA12
CAPZA2 CCL19 CCL8 CCND1 CCR2 CD14 CD163 CD320 CD48 CDH11 CDK1 CEACAM5 CENPM CENPX CHI3L1 CHST2 CILP CKB CLCA1 CLDN4 CLEC10A COL10A1 COMMD8 COMP COXFA4L2
CPA3 CREG1 CSF2RB CST7 CTSH CXCL3 CXCL9 CYFIP2 DAB2 DACH1 DBF4 DCK DCXR DDAH1 DDX3Y DEPTOR DIPK1A DNAJC15 DPM3 DUOX2 DUSP5 ECI2 EFNB2 EGFL7 EIF1AY
EML3 EMP3 ENC1 ENPP2 EPS8 EVA1B EVI2A FABP6 FAM3C FAP FCER1G FCGR2B FCGR2C FIS1 FOLR2 FUCA1 GALC GALNT1 GALNT3 GCLC GJA1 GNA11 GNG10 GPX2 GPX3
GRAMD4 GRIA2 GSAP GSTO1 GZMA HBB HBD HCLS1 HDDC2 HEPH HES1 HMGN4 HNMT HOPX HOXC6 HPGD HPGDS IGFBP2 IGSF6 IKBKE IL18 IL7 ITGAE ITGB3BP JAG1
JCHAIN KDM5D KRT19 KRT20 LGALS2 LGALS4 LSM7 LTF LXN LY96 LYZ MAD2L1 MAP3K5 MAP7 MARCKSL1 MCOLN1 MEST METRN MFAP5 MLF1 MMP1 MMP12 MMP9 MPC2 MRPL12
MS4A4A MS4A6A MTA1 MUC2 MUC5B MYB MYCL NDUFB7 NHERF1 NID2 NIPSNAP2 NOTCH1 NR2F1 OLFM4 PCK1 PCP4 PDGFRA PDLIM3 PFDN4 PHACTR2 PHLDA2 PHYH PLA2G2A PLA2G7 PLAU
PLEKHF2 PLN PMP22 PPP2R3C PRKACB PRR5 PSMB3 PSMD3 PSTPIP2 PTGER4 PTGES2 QPCT RAB40B RAMP1 RARRES1 RBX1 REG1A RFK RNASE1 RNF19B RPA3 RPS4Y1 RTN2 S100A8 SAMSN1
SDC2 SEC23A SELENOP SFRP4 SH3BGRL SLC25A11 SLC27A2 SLC37A4 SLC44A4 SLC46A3 SMPDL3A SOCS1 SORBS2 SPINK4 SRGN SUB1 TAGLN TCN1 TFEC TFF1 TFF3 TGFB1I1 THAP12 TM4SF1 TMEM106B
TMEM123 TMEM126B TMEM14A TMEM14B TMEM158 TMEM176B TMEM38B TNFRSF14 TNNT1 TOX3 TPSAB1 TPSB2 TRIB2 TSPAN1 TSPAN6 TWF1 TXLNA UGT2B17 UTP18 VCAM1 ZBTB18 ZSCAN18
